# CPC002 VCAP 6H-jte 013-10.0

Organism: Homo sapiens
Source: Enrichr library LINCS L1000 Chem Pert
Set type: genes differentially expressed after treatment with a drug or compound
Resource: https://clue.io/

Up-regulated or higher (57):
TBC1D9, REEP4, TBC1D1, ADH5, PRR5, C5, GPRASP3, ZNF787, GRIK1, ZXDC, MTCL1, ANK2, ERG, ZNF783, CTSL, PVR, ESR1, CAPRIN1, ZRSR2, ABCA6, MDN1, CWC25, USP22, CEP97, FUBP1,
SORBS3, PRY, ZSCAN12, KHDRBS3, ZNHIT6, HOXB8, ARL4C, TPI1, SLC30A10, ZNHIT3, AAGAB, CD164, ZNF93, IFNW1, PIN1P1, IARS2, ALMS1, ADAR, PGAM1, ODAD2, BCAP29, LILRB3, RNASEH2A, TLE6, ITCH,
ITGA8, CACNB2, IL16, HTR3A, ZNF79, PPP2R5D, PRKCI

Down-regulated or lower (45):
- ADAMTS7 (ADAM metallopeptidase with thrombospondin type 1 motif 7)
- APEH (acylaminoacyl-peptide hydrolase)
- APMAP (adipocyte plasma membrane associated protein)
- APRT (adenine phosphoribosyltransferase)
- ARHGAP25 (Rho GTPase activating protein 25)
- ATF7IP (activating transcription factor 7 interacting protein)
- ATP6V1E1 (ATPase H+ transporting V1 subunit E1)
- ATXN10 (ataxin 10)
- B9D2 (B9 domain containing 2)
- BCAN (brevican)
- BCAT2 (branched chain amino acid transaminase 2)
- C2orf68 (chromosome 2 open reading frame 68)
- CASP9 (caspase 9)
- CCND3 (cyclin D3)
- CD164 (CD164 molecule)
- CDC14A (cell division cycle 14A)
- CDC14B (cell division cycle 14B)
- CGA (glycoprotein hormones, alpha polypeptide)
- COL5A3 (collagen type V alpha 3 chain)
- CSTF1 (cleavage stimulation factor subunit 1)
- CYLD (CYLD lysine 63 deubiquitinase)
- DAZAP1 (DAZ associated protein 1)
- DNAJC6 (DnaJ heat shock protein family (Hsp40) member C6)
- DSG2 (desmoglein 2)
- EML3 (EMAP like 3)
- ENPP1 (ectonucleotide pyrophosphatase/phosphodiesterase 1)
- GOSR2 (golgi SNAP receptor complex member 2)
- GP2 (glycoprotein 2)
- HBS1L (HBS1 like translational GTPase)
- HFE (homeostatic iron regulator)
- HLA-DRA (major histocompatibility complex, class II, DR alpha)
- HLTF (helicase like transcription factor)
- HMG20B (high mobility group 20B)
- HNRNPH2 (heterogeneous nuclear ribonucleoprotein H2)
- KLF3-AS1 (KLF3 antisense RNA 1)
- KLHL21 (kelch like family member 21)
- KRT12 (keratin 12)
- LYRM1 (LYR motif containing 1)
- NUP133 (nucleoporin 133)
- PMM2 (phosphomannomutase 2)
- PTGDR (prostaglandin D2 receptor)
- QTGAL (queuosine-tRNA galactosyltransferase)
- RETREG2 (reticulophagy regulator family member 2)
- SMARCA4 (SWI/SNF related BAF chromatin remodeling complex subunit ATPase 4)
- ZNF175 (zinc finger protein 175)
